ZNF425
Homo sapiens, CM4AI KOLF21J CRISPRi Gene Perturbation Atlas, Harmonizome

Up-regulated genes (234):
DYNLT1, CD34, CCDC8, OSGIN1, LRRD1, RASA4, CGNL1, CALHM5, CFAP20DC, SERF2, CPA2, DUSP26, MECOM, HRH4, TMEM150B, LENEP, KLLN, SLC6A20, RSAD2, ABCB11, EPCIP, CSNK1E, GMNC, HAO2, MYO1A,
FNDC5, ARHGAP22, ABCF1, TRIM55, XKR3, TMEM52, RAPGEF3, AWAT1, FLACC1, SMYD1, ARSH, MSMP, ZNF679, MSX2, CCDC154, MPG, GPX1, SPATA9, WNT7B, SCGB1A1, TXNDC8, ENDOU, ST8SIA2, TBC1D21, ITGAM,
PDP1, MYOCOS, ACKR1, LGALS14, HCST, POLR2J, LRRC72, P2RX1, FOXA1, PATL2, SHISA8, BANF1, AKR1E2, PCDH12, OPRK1, SF1, CLEC4M, HGF, NR1H2, SPINK6, MYADML2, KCND3, PLD1, TFAP2A, CPZ,
SLC6A7, SLC22A7, FNDC9, PRR15L, COQ4, ISM2, TMEM132C, ARL5C, SIM1, KRT222, RUFY4, CATIP, ZNF432, SERPINE2, FITM1, C19orf38, TNFSF10, CPLX3, FRK, UQCRH, WBP2NL, PLAAT4, FGFR4, PSMB7, APOH,
CLN3, ANGPTL6, ABCB1, NIBAN1, LACTBL1, CHRNG, TREML4, NIM1K, SUN3, LKAAEAR1, ARRDC3, EIF2S3B, SLC35G5, LMOD2, AGBL4, KLHL1, OR8A1, GPRC5D, TBPL1, CLEC1A, PTPRC, PCDHB6, TLE7, TSC1, OR2AT4,
GSTM5, BARX2, DMP1, NICN1, NR1H4, PRRT1B, PRDM7, COX15, PGC, FGD2, PRR29, NDFIP1, DPRX, PRSS38, VWA3B, ASAH1, EVPL, CYP4F12, BCO1, GLB1L, CCR3, GRID2IP, FUT6, POP1, RAG1,
PTH1R, KLK7, OR6B3, OR10A2, H4C12, C1QTNF12, PRSS50, DIAPH1, CSTA, WWTR1, OR52E4, CBLIF, VN1R1, CATSPER2, KAZALD1, SIDT1, ICAM5, CCNP, FBXO47, WDR93, SHISA7, PNPLA1, NPIPA9, ABCD2, AMH,
F7, HTR3E, ELAC2, IPO4, C10orf90, OOSP3, SMCO3, ARMC3, CENPU, OPRL1, HMGN1, LIN52, CD5, PRND, THRA, SIGLEC11, DUSP13B, SPAM1, SQLE, ISL1, CORO6, ARL6IP1, ZNF804B, FADD, SMPD1,
SBK3, SLC6A17, SLC7A4, PRAM1, EVPLL, SLC39A5, DNASE1L2, PAX3, LONRF2, CCL25, SPIRE1, H2BC1, HSPH1, TRPV2, PLA1A, FAM240A, LGSN, SLC26A2, PLXNB2, MOS, CAPN11, SFTPB, ZNF534, CRTAP, SOAT2,
POTEF, CDK8, CIMAP1C, RPS6, SV2B, KPNB1, EXOC3L2, CDCA7, TAS2R60
